Organism: Homo sapiens
Source: Enrichr library RNAseq Automatic GEO Signatures Human
Set type: genes differentially expressed between conditions of a GEO RNA-seq study

Up-regulated or higher (250):
ACKR3, ADCY1, AGR2, AKT1, ALYREF, ANLN, ANP32E, ARHGAP11A, ASCL1, ASF1B, ASPM, ATAD2, ATIC, AURKA, AURKB, BIRC5, BLM, BRCA1, BRCA2, BRINP3, BRIP1, BUB1, BUB1B, CA12, CALM1,
CALM3, CBX5, CCNA2, CCNB1, CCNF, CCT5, CDC20, CDC25B, CDC45, CDCA3, CDCA5, CDCA8, CDK1, CDK5RAP2, CDKN3, CENPE, CENPF, CEP55, CHAF1B, CHD4, CHLSN, CIT, CKAP5, CLSPN, COL3A1,
CRABP2, CSE1L, CTPS1, DARS2, DBF4, DCPH1, DEPDC1, DHFR, DHTKD1, DHX9, DLGAP5, DNMT1, DSCC1, DTYMK, DYNC2I2, ECT2, EIF4G2, EIF5A, ELAPOR1, ELP2, ENO1, EPB41L2, ESPL1, FANCA, FANCD2,
FANCI, FEN1, FKBP4, FKBP5, FLNB, FOXM1, FRAS1, FREM2, GANAB, GFRA1, GINS1, GINS2, GPSM2, H1-0, H2AJ, H2AX, H2AZ1, HELLS, HJURP, HLTF, HMGB1, HMGB2, HMGB3, HMGN2, HMMR,
HNRNPA2B1, HNRNPD, HNRNPU, IARS2, IDH2, INCENP, IQGAP3, ISOC1, KIF11, KIF14, KIF18B, KIF20A, KIF20B, KIF23, KIF2C, KIF4A, KIFC1, KNL1, KNSTRN, KNTC1, KPNA2, KRT19, LIG1, LMBR1, LMNB1,
LMNB2, MAD2L1, MCM10, MCM2, MCM3, MCM4, MCM5, MCM6, MCM7, MELK, MKI67, MSH6, MT-ND1, MTHFD1, MUC1, MYBL2, NASP, NCAM2, NCAPD2, NCAPD3, NCAPG, NCAPG2, NCAPH, NDC80, NECAB1,
NHERF1, NSD2, NUCKS1, NUCLEOLIN, NUP107, NUP155, NUP188, NUP205, NUP210, NUSAP1, ODF2, OLFM1, PABIR2, PAICS, PARP1, PBK, PCDH10, PGR, PHF19, PIMREG, PKMYT1, PLK1, PLK4, PLXND1, POLA2,
POLE, PPIA, PRC1, PRIM1, PRKDC, PRR11, PSIP1, PTMA, PTTG1, RACGAP1, RAN, RANBP1, RBBP7, RBM14, RECQL4, RNASEH2A, RP11-673C5.1, RRM1, RRM2, SACK1D, SAE1, SAPCD2, SF3B3, SFPQ, SHMT1,
SKA2, SKA3, SLC19A1, SLC25A10, SLC29A1, SLC2A4RG, SLC35C1, SLC39A6, SMC1A, SMC2, SMC4, SPAG5, SPDEF, SRSF2, SRSF7, SSRP1, STARD10, STIL, STMN1, TACC3, TAGLN2, TBCD, TCF19, THBS1, TICRR,
TIMELESS, TK1, TMEM64, TMPO, TOP2A, TPM3, TPX2, TRA2B, TRAP1, TRIP13, TROAP, TTF2, TTK, TUBA1B, TUBA1C, TUBB, TUBB4B, TUBG1, UBE2C, UBE2T, UHRF1, WDHD1, WDR62, YWHAQ, ZWINT

Down-regulated or lower (250):
ABCA1, ABCC3, ABCG1, ABHD4, ACER2, ACTA2, AEN, AHR, AHRR, AKAP8L, ALDH1A3, ANKRD11, AP5Z1, AQP3, ATF4, ATG13, ATG2A, ATG9A, ATOSA, AUP1, BAG1, BAX, BBC3, BCAS1, BICRA,
BMERB1, BSDC1, BTG1, BTG2, C14orf132, CALCOCO1, CAPN2, CAST, CASTOR3P, CCNG1, CDC42BPG, CDIPT, CDK10, CDKN1A, CDYL, CDYL2, CEACAM6, CELSR3, CH507-42P11.8, CHD2, CHPF2, CLCN7, CLDN15, CLEC3A, CREBRF,
CYTH2, DDB2, DDIT4, DDRGK1, DEDD2, DENND11, DHRS3, DNASE1, DUSP4, DYRK1B, EDA2R, EEF2, EGR1, EIF4A2, EIF4B, EPAS1, EPS8L2, ERRFI1, FAM174B, FAS, FAXDC2, FBRS, FDXR, FTL, GADD45A,
GDF15, GIGYF1, GOLGA3, GOLGB1, GPR37L1, GPRC5A, GPX2, HBP1, HDAC7, HEBP2, HERC2P2, HLA-E, HOXC13, HSPA1A, ID3, IER5, IGBP1, IGFBP3, IK, INPP5K, IQCN, IRS2, JUNB, JUP, KDM5B,
KDM6B, KIAA0513, KIAA1217, KLF4, KLHL24, KRT80, LETMD1, LIF, LITAF, LRATD1, LRP10, LXN, MALL, MAN2A2, MAP1B, MAP1LC3B, MAPK8IP3, MARF1, MAU2, MBOAT7, MDM2, MED15, MEF2D, MFSD1, MGLL,
MKNK2, MLPH, MRPL10, MUC5AC, MVP, MXD4, MYO15B, NADK, NATD1, NBPF12, NBPF20, NBR1, NCKAP5L, NEDD9, NFAT5, NFKBIZ, NIBAN2, NOP53, NPIPA1, NR3C1, NRP1, NTN4, PAPSS2, PARP6, PGPEP1,
PHLDA3, PINK1, PITPNM2, PLEKHM1P1, PLXNB2, PMEPA1, PML, PNPLA7, PNRC1, POFUT2, POLD4, PPM1D, PPP1R15A, PRPF3, PSAP, PSCA, RAB5B, RASD1, RETREG3, RFTN1, RHBDD3, RND3, RP11-958N24.1, RPL13A, RPS19,
RPS27L, RPS29, RPS9, RRM2B, S100P, SERINC1, SESN1, SESN2, SIGLEC15, SLC12A4, SLC35E2B, SLC3A2, SMAD3, SMG5, SNHG32, SOX4, SPATA18, SQSTM1, STOM, STRA6, STX3, SYF2, SYTL1, TACSTD2, TAF1C,
TBX4, TEP1, TFE3, TGFBI, TIMP1, TIMP3, TMEM59, TMEM63A, TNFRSF10B, TNFRSF10C, TNFRSF21, TP53I3, TP53INP1, TRIM16, TRIM16L, TRIM4, TSC22D3, TSPYL2, TUBA1A, TUBG2, TUFT1, TXNIP, UBE2H, UBXN1, UBXN6,
UGT1A6, ULK1, USP20, VMP1, VPS11, WBP2, WDR45, WIPI2, WSB1, XPC, YIPF3, YPEL2, YPEL3, YPEL5, ZDHHC7, ZER1, ZFYVE1, ZFYVE26, ZKSCAN1, ZMAT3, ZNF219, ZNF561, ZNF581, ZNFX1, ZSWIM8

Gene set: 6-Tg Cycle Mcf-7 Dnmt1 GSE130161 1
Study: GSE130161
